Gene set: FOXK2
Organism: Homo sapiens
Source: Harmonizome dataset CM4AI KOLF21J CRISPRi Gene Perturbation Atlas
Set type: gene perturbation
Association: gene-gene perturbation associations by differential expression of gene A following perturbation of gene B
Measurement: gene expression by RNA-seq
forkhead box K2. The protein encoded by this gene contains a fork head DNA binding domain. This protein can bind to the purine-rich motifs of the HIV long terminal repeat (LTR), and to the similar purine-rich motif in the interleukin 2 (IL2) promoter. It may be involved in the regulation of viral and cellular promoter elements. [provided by RefSeq, Jul 2008] (NCBI Entrez Gene Database, 3607)

Increased expression (240):
MS4A6E CD163 CD160 CELA3A PDYN CAPNS2 OR2B6 ELSPBP1 PDE7B PAX9 PTH2 NXPH3 NXPH4 PIGZ GPR75 CST11 HTR6 SLC6A4 SLC6A1 FAM167B CHRNG CD14 SCGB3A1 FETUB SULT1A4
SIGLEC9 ETV2 GSTT2 LVRN HIC1 EVPL SLC22A9 PNLDC1 ZNF804B GALP DBH LGALS4 HBZ XCL1 RSPO1 GPR22 TAL1 MYOM2 SLC39A5 NRROS MS4A15 CRB1 KCNE2 ANKRD30B WEE2
LOC124900192 CALHM5 LORICRIN KY VN1R1 ELOVL3 TAF9B LMNTD1 ABCC11 TFF3 PROX2 GAREM2 CCDC190 SPMIP7 CIMIP2C ADAMTSL4-AS2 C17orf113 OOSP4A GREP1 TMEM238L H3C3 SEPTIN12 H2BC3 ASB5 CYP4F8
FOXC2 NPIPB9 CATSPER3 OLAH CD48 AKR1D1 TRIM67 RHOXF2 PCDHA7 IZUMO1 RLBP1 NHLRC4 BHLHA9 RAB36 FCMR MYL10 ROPN1 PABPC1L2A IL1RN CDK5R2 TBX3 MYH13 GZMA USH1G OR56A3
GOLGA8R ZP2 FCN3 IGF1 ILDR2 SLC4A1 ZC3H12D PRSS54 KIF4B HTR1B OR13A1 SIGLEC11 MAPK11 CDH17 SOSTDC1 ISL2 FBXO39 GRIN1 ERICH4 KLHL1 C11orf91 RETNLB KCNK9 HSPA1L KLHL41
GFI1B FNDC8 CALHM1 SPINK9 TRIM50 ENTPD3 KLF1 LHX9 MOG GRAP2 SLC28A1 LY6G5C CNR2 ALLC TMPRSS15 DKK1 SLX1A AHSG FKBP1C TNMD TTC24 EVI2A CLNK MYOZ2 ASCL1
GH1 FLRT3 CCNI2 LRRC25 PATE2 SLITRK3 KLHL10 LAMP3 CD8B PIK3R6 OTP MEPE PRR15L FBP2 FRZB YY2 SERBP1 SLC9C1 SLC5A5 MARS1 NEK8 WEE1 DSP NELL1 RAG2
TTC21A LRRC56 ABHD3 JMJD6 ADAMTS20 PEMT MEAF6 ZDHHC14 TRIB1 ASIP RAPGEF2 ZMYND15 GDAP2 ALDH6A1 KCNN3 ADCYAP1R1 TTC12 CEP350 GJA1 RGS2 SH3BGRL CKAP2L SKIDA1 KCNRG ANKRD61
OPLAH C12orf60 TBC1D19 CYP2J2 KCNAB2 RAB15 PLK1 OPRK1 MLXIP TRIM44 MIER3 PUS10 FAH CNN3 SLU7 EIF2AK1 CLIC6 CSNK2A1 MRTO4 TSGA10 SEC22B ARF3 TRRAP WDR88 ACRV1
DPY19L4 STK10 SRPX SELENOF EPHB2 BRWD3 TFEB GCNA TBC1D23 MEGF9 ZNF140 TGFB1 IVD PHAX ELOVL6

Decreased expression (129):
- PLAT (plasminogen activator, tissue type)
- SLC6A3 (solute carrier family 6 member 3)
- DISP2 (dispatched RND transporter family member 2)
- PTPRQ (protein tyrosine phosphatase receptor type Q)
- KCNK15 (potassium two pore domain channel subfamily K member 15)
- ITGB1BP2 (integrin subunit beta 1 binding protein 2)
- TAFA1 (TAFA chemokine like family member 1)
- ITGA10 (integrin subunit alpha 10)
- FOXK2 (forkhead box K2)
- NPAP1 (nuclear pore associated protein 1)
- FGF21 (fibroblast growth factor 21)
- CCL25 (C-C motif chemokine ligand 25)
- DNAH2 (dynein axonemal heavy chain 2)
- EXTL1 (exostosin like glycosyltransferase 1)
- CEBPA (CCAAT enhancer binding protein alpha)
- AMIGO1 (adhesion molecule with Ig like domain 1)
- PGAM2 (phosphoglycerate mutase 2)
- MAGEB17 (MAGE family member B17)
- HES4 (hes family bHLH transcription factor 4)
- SGCG (sarcoglycan gamma)
- PTK6 (protein tyrosine kinase 6)
- DLL4 (delta like canonical Notch ligand 4)
- CLCNKB (chloride voltage-gated channel Kb)
- ABCG4 (ATP binding cassette subfamily G member 4)
- OR10A2 (olfactory receptor family 10 subfamily A member 2)
- POTEI (POTE ankyrin domain family member I)
- SLITRK4 (SLIT and NTRK like family member 4)
- ZBTB42 (zinc finger and BTB domain containing 42)
- MRLN (myoregulin)
- VWA7 (von Willebrand factor A domain containing 7)
- OOSP1 (oocyte secreted protein 1)
- CAGE1 (cancer antigen 1)
- GTSF1 (gametocyte specific factor 1)
- OCM (oncomodulin)
- CBX8 (chromobox 8)
- TSPAN8 (tetraspanin 8)
- DUSP9 (dual specificity phosphatase 9)
- CFAP157 (cilia and flagella associated protein 157)
- HAPLN2 (hyaluronan and proteoglycan link protein 2)
- ADAM8 (ADAM metallopeptidase domain 8)
- TMEM233 (transmembrane protein 233)
- ARHGAP40 (Rho GTPase activating protein 40)
- ULBP3 (UL16 binding protein 3)
- TM4SF19 (transmembrane 4 L six family member 19)
- CD177 (CD177 molecule)
- SLC25A15 (solute carrier family 25 member 15)
- KLHL3 (kelch like family member 3)
- RNF128 (ring finger protein 128)
- PCGF1 (polycomb group ring finger 1)
- INSL6 (insulin like 6)
- PFKM (phosphofructokinase, muscle)
- CISD2 (CDGSH iron sulfur domain 2)
- WBP1L (WW domain binding protein 1 like)
- RUNX2 (RUNX family transcription factor 2)
- SHISA4 (shisa family member 4)
- CSRNP1 (cysteine and serine rich nuclear protein 1)
- ASB2 (ankyrin repeat and SOCS box containing 2)
- BCO2 (beta-carotene oxygenase 2)
- KHDRBS1 (KH RNA binding domain containing, signal transduction associated 1)
- PALS2 (protein associated with LIN7 2, MAGUK p55 family member)
- CHKA (choline kinase alpha)
- CHST8 (carbohydrate sulfotransferase 8)
- NUDT1 (nudix hydrolase 1)
- KDM1B (lysine demethylase 1B)
- ZNF554 (zinc finger protein 554)
- CSNK1A1 (casein kinase 1 alpha 1)
- RAD54L2 (RAD54 like 2)
- TMEM14A (transmembrane protein 14A)
- RTRAF (RNA transcription, translation and transport factor)
- TYW2 (tRNA wybutosine-synthesizing protein 2)
- CLEC2L (C-type lectin domain family 2 member L)
- TP73 (tumor protein p73)
- LCN2 (lipocalin 2)
- NLRP2 (NLR family pyrin domain containing 2)
- ADAP1 (ArfGAP with dual PH domains 1)
- H4C1 (H4 clustered histone 1)
- TIE1 (tyrosine kinase with immunoglobulin like and EGF like domains 1)
- ARPC1A (actin related protein 2/3 complex subunit 1A)
- SEC61B (SEC61 translocon subunit beta)
- SPMIP4 (sperm microtubule inner protein 4)
- STX1A (syntaxin 1A)
- TLCD2 (TLC domain containing 2)
- ODAD4 (outer dynein arm docking complex subunit 4)
- HNRNPA3 (heterogeneous nuclear ribonucleoprotein A3)
- RPS6KB1 (ribosomal protein S6 kinase B1)
- LRP12 (LDL receptor related protein 12)
- WWC3 (WWC family member 3)
- CSMD1 (CUB and Sushi multiple domains 1)
- TMEM51 (transmembrane protein 51)
- PEX1 (peroxisomal biogenesis factor 1)
- GAA (alpha glucosidase)
- CYP4X1 (cytochrome P450 family 4 subfamily X member 1)
- ANKFN1 (ankyrin repeat and fibronectin type III domain containing 1)
- LYG2 (lysozyme g2)
- PCDHA4 (protocadherin alpha 4)
- HLCS (holocarboxylase synthetase)
- MMS19 (MMS19 cytosolic iron-sulfur assembly component)
- STK4 (serine/threonine kinase 4)
- ANK3 (ankyrin 3)
- CXCL6 (C-X-C motif chemokine ligand 6)
- LRRC37A (leucine rich repeat containing 37A)
- ATOH7 (atonal bHLH transcription factor 7)
- HYCC2 (hyccin PI4KA lipid kinase complex subunit 2)
- UGT3A2 (UDP glycosyltransferase family 3 member A2)
- C2orf80 (chromosome 2 open reading frame 80)
- MRPL39 (mitochondrial ribosomal protein L39)
- FNIP2 (folliculin interacting protein 2)
- ZMAT5 (zinc finger matrin-type 5)
- THBS4 (thrombospondin 4)
- PITPNB (phosphatidylinositol transfer protein beta)
- KRTCAP3 (keratinocyte associated protein 3)
- LAMA3 (laminin subunit alpha 3)
- ERG (ETS transcription factor ERG)
- PTCD2 (pentatricopeptide repeat domain 2)
- MRPL43 (mitochondrial ribosomal protein L43)
- TIGD7 (tigger transposable element derived 7)
- ATIC (5-aminoimidazole-4-carboxamide ribonucleotide formyltransferase/IMP cyclohydrolase)
- ZFP14 (ZFP14 zinc finger protein)
- ZNF286A (zinc finger protein 286A)
- MEGF10-DT (MEGF10 divergent transcript)
- ZBTB8B (zinc finger and BTB domain containing 8B)
- BTBD7 (BTB domain containing 7)
- PSAT1 (phosphoserine aminotransferase 1)
- NUDT17 (nudix hydrolase 17)
- H2BC4 (H2B clustered histone 4)
- CCDC181 (coiled-coil domain containing 181)
- LAMP1 (lysosome associated membrane protein 1)
- G3BP2 (G3BP stress granule assembly factor 2)
- HIPK1 (homeodomain interacting protein kinase 1)
